Organism: Homo sapiens
Source: Enrichr library LINCS L1000 Chem Pert
Set type: genes differentially expressed after treatment with a drug or compound
Resource: https://clue.io/

Up-regulated or higher (59):
- ACSBG1 (acyl-CoA synthetase bubblegum family member 1)
- ADAM20 (ADAM metallopeptidase domain 20)
- ADH5 (alcohol dehydrogenase 5 (class III), chi polypeptide)
- AMACR (alpha-methylacyl-CoA racemase)
- APBA1 (amyloid beta precursor protein binding family A member 1)
- ARHGAP32 (Rho GTPase activating protein 32)
- ARHGAP35 (Rho GTPase activating protein 35)
- ARL6IP4 (ARF like GTPase 6 interacting protein 4)
- ASB4 (ankyrin repeat and SOCS box containing 4)
- ATP1A1 (ATPase Na+/K+ transporting subunit alpha 1)
- ATXN2L (ataxin 2 like)
- AURKA (aurora kinase A)
- BHLHE40 (basic helix-loop-helix family member e40)
- BIRC2 (baculoviral IAP repeat containing 2)
- C1orf35 (chromosome 1 open reading frame 35)
- CA4 (carbonic anhydrase 4)
- CAPN9 (calpain 9)
- CASP10 (caspase 10)
- CCDC92 (coiled-coil domain containing 92)
- CCR9 (C-C motif chemokine receptor 9)
- CDC20 (cell division cycle 20)
- CDS2 (CDP-diacylglycerol synthase 2)
- CENPS (centromere protein S)
- CEP72 (centrosomal protein 72)
- CLDN15 (claudin 15)
- COL1A1 (collagen type I alpha 1 chain)
- CPN2 (carboxypeptidase N subunit 2)
- CRYZ (crystallin zeta)
- CTBP2 (C-terminal binding protein 2)
- CYP2A7 (cytochrome P450 family 2 subfamily A member 7)
- DEXI (Dexi homolog)
- DLEC1 (DLEC1 cilia and flagella associated protein)
- EDNRA (endothelin receptor type A)
- ENTPD4 (ectonucleoside triphosphate diphosphohydrolase 4)
- EPS8 (EGFR pathway substrate 8, signaling adaptor)
- FAM149B1 (family with sequence similarity 149 member B1)
- GTF2H3 (general transcription factor IIH subunit 3)
- GULP1 (GULP PTB domain containing engulfment adaptor 1)
- H4C4 (H4 clustered histone 4)
- HDAC6 (histone deacetylase 6)
- HEMK1 (HemK methyltransferase 1, mitochondrial release factors N(5)-glutamine)
- IL22RA1 (interleukin 22 receptor subunit alpha 1)
- ITGB3 (integrin subunit beta 3)
- KLC2 (kinesin light chain 2)
- MVB12B (multivesicular body subunit 12B)
- NOLC1 (nucleolar and coiled-body phosphoprotein 1)
- NOP14-AS1 (NOP14 antisense RNA 1)
- NOS3 (nitric oxide synthase 3)
- NOTCH1 (notch receptor 1)
- NR2F6 (nuclear receptor subfamily 2 group F member 6)
- PMP22 (peripheral myelin protein 22)
- PMPCA (peptidase, mitochondrial processing subunit alpha)
- PNLIPRP2 (pancreatic lipase related protein 2 (gene/pseudogene))
- RARB (retinoic acid receptor beta)
- SGF29 (SAGA complex associated factor 29)
- ST3GAL6 (ST3 beta-galactoside alpha-2,3-sialyltransferase 6)
- TRAPPC3 (trafficking protein particle complex subunit 3)
- TRIM13 (tripartite motif containing 13)
- XBP1 (X-box binding protein 1)

Down-regulated or lower (46):
- ABHD2 (abhydrolase domain containing 2, acylglycerol lipase)
- APAF1 (apoptotic peptidase activating factor 1)
- ASB1 (ankyrin repeat and SOCS box containing 1)
- ATP5MJ (ATP synthase membrane subunit j)
- BTN3A1 (butyrophilin subfamily 3 member A1)
- CACNA1I (calcium voltage-gated channel subunit alpha1 I)
- CD84 (CD84 molecule)
- CDKL5 (cyclin dependent kinase like 5)
- CENPC (centromere protein C)
- CNIH1 (cornichon family member 1)
- DAXX (death domain associated protein)
- DVL1 (dishevelled segment polarity protein 1)
- EIF4G1 (eukaryotic translation initiation factor 4 gamma 1)
- ELMO1 (engulfment and cell motility 1)
- EML3 (EMAP like 3)
- GFI1B (growth factor independent 1B transcriptional repressor)
- GPATCH3 (G-patch domain containing 3)
- GTF2A1 (general transcription factor IIA subunit 1)
- H2AC8 (H2A clustered histone 8)
- HROB (homologous recombination factor with OB-fold)
- HUNK (hormonally up-regulated Neu-associated kinase)
- IL17RC (interleukin 17 receptor C)
- INTS9 (integrator complex subunit 9)
- IPO13 (importin 13)
- IPO7 (importin 7)
- KLHL21 (kelch like family member 21)
- MELK (maternal embryonic leucine zipper kinase)
- NCR1 (natural cytotoxicity triggering receptor 1)
- NPM1 (nucleophosmin 1)
- NPM3 (nucleophosmin/nucleoplasmin 3)
- OXCT1 (3-oxoacid CoA-transferase 1)
- POLR2I (RNA polymerase II subunit I)
- PXDC1 (PX domain containing 1)
- RPN1 (ribophorin I)
- SMYD3 (SET and MYND domain containing 3)
- SNTB2 (syntrophin beta 2)
- TAPBPL (TAP binding protein like)
- TFDP1 (transcription factor Dp-1)
- TJAP1 (tight junction associated protein 1)
- YRDC (yrdC N6-threonylcarbamoyltransferase domain containing)
- ZNF783 (zinc finger protein 783)
- ZNF787 (zinc finger protein 787)
- ZNF79 (zinc finger protein 79)
- ZNHIT2 (zinc finger HIT-type containing 2)
- ZNHIT3 (zinc finger HIT-type containing 3)
- ZNHIT6 (zinc finger HIT-type containing 6)

Gene list: CPC006 A549 6H-BRD-K60219430-10.0
